CPC019 A549 24H-BRD-K11072542-10.0
Homo sapiens, Enrichr library LINCS L1000 Chem Pert

Set type: genes differentially expressed after treatment with a drug or compound
Resource: https://clue.io/

Up-regulated or higher (42):
- AAGAB (alpha and gamma adaptin binding protein)
- AGL (amylo-alpha-1,6-glucosidase and 4-alpha-glucanotransferase)
- ALDH3A2 (aldehyde dehydrogenase 3 family member A2)
- APEH (acylaminoacyl-peptide hydrolase)
- API5 (apoptosis inhibitor 5)
- APOE (apolipoprotein E)
- ARSD (arylsulfatase D)
- ATXN10 (ataxin 10)
- BBIP1 (BBSome interacting protein 1)
- BCKDHB (branched chain keto acid dehydrogenase E1 subunit beta)
- BEX4 (brain expressed X-linked 4)
- C2 (complement C2)
- CDH3 (cadherin 3)
- CEP76 (centrosomal protein 76)
- CIZ1 (CDKN1A interacting zinc finger protein 1)
- COX5A (cytochrome c oxidase subunit 5A)
- CPD (carboxypeptidase D)
- CTRB2 (chymotrypsinogen B2)
- CYP2E1 (cytochrome P450 family 2 subfamily E member 1)
- EDEM3 (ER degradation enhancing alpha-mannosidase like protein 3)
- EI24 (EI24 autophagy associated transmembrane protein)
- EPHA3 (EPH receptor A3)
- ERG28 (ergosterol biosynthesis 28 homolog)
- HFE (homeostatic iron regulator)
- JPT2 (Jupiter microtubule associated homolog 2)
- MAP2K2 (mitogen-activated protein kinase kinase 2)
- NABP1 (nucleic acid binding protein 1)
- NBR1 (NBR1 autophagy cargo receptor)
- NCR3 (natural cytotoxicity triggering receptor 3)
- ODR4 (odr-4 GPCR localization factor homolog)
- P4HA2 (prolyl 4-hydroxylase subunit alpha 2)
- PIN1 (peptidylprolyl cis/trans isomerase, NIMA-interacting 1)
- PLCE1 (phospholipase C epsilon 1)
- PLEKHM1 (pleckstrin homology and RUN domain containing M1)
- PNP (purine nucleoside phosphorylase)
- PRDM1 (PR/SET domain 1)
- RAD50 (RAD50 double strand break repair protein)
- SH3BP5 (SH3 domain binding protein 5)
- TAF1A (TATA-box binding protein associated factor, RNA polymerase I subunit A)
- TBC1D1 (TBC1 domain family member 1)
- ULK2 (unc-51 like autophagy activating kinase 2)
- WASHC3 (WASH complex subunit 3)

Down-regulated or lower (63):
REX1BD, GAPDH, MMP1, CSGALNACT2, GNPDA1, ATP6V1D, ARHGAP33, LSR, CCDC15, BSPRY, KIF14, HAX1, GNAS, APPBP2, CLEC5A, ACTB, CNOT8, FOLH1, MTCL1, CTTN, ANK2, HBB, PROS1, ZNF586, CORO1A,
ALPG, AAK1, MYL9, NPR2, ADI1, ALAD, AVEN, CCNB1, CIAO3, GPRC5B, CES3, CYP1A1, ATF4, IL1B, CD7, DNTTIP2, BLK, STX1A, EGFR, IL13RA1, KLHL35, GAP43, C6orf62, CSF2RA, TM9SF3,
EIF4B, LRRC41, ADAM5, SEC22B, NALF2, CCL22, RETREG2, GDF2, MAST2, NPAS1, GMIP, DUSP3, GPRASP3
